Set: CRCGN011_HEPG2_24H:L23
Species: Homo sapiens
Database: Harmonizome dataset Carcinogenome Chemical Perturbation Carcinogenicity Signatures
Description: retrorsine 1.21 um perturbation at 24 h in HEPG2 (Carcinogenome)
Set type: small molecule perturbation
Association: gene-small molecule perturbation associations by differential expression of gene following small molecule perturbation
Measurement: gene expression by L1000 assay

Increased expression (41):
RPL39L CHMP6 MYBL2 HERC6 P4HTM UBQLN2 AMDHD2 GARRE1 MAP7 TIAM1 NUDT9 TESK1 GPATCH8 LCN2 CYB561 PFKL P2RY6 COL11A1 CHN1 CHEK2 BANF1 UQCRC1 CH25H DCUN1D4 MCM3
ASPSCR1 DIPK1A RXYLT1 PADI2 IKZF1 ADAT1 DGCR6L NPY LDLRAP1 FOXM1 QPRT RNF220 IFI6 GPS1 MAPK6 GREM2

Decreased expression (37):
LDHD, SLC35F2, LAP3, CNDP2, CDKN1B, GDF15, TARBP1, CTNND1, PCNA, KDM3A, SUPV3L1, HEATR1, ATP6V1D, YME1L1, PRPF4, NR2F6, RINT1, TOR4A, SNCA, EPHA2, SNX11, OTUB2, MAPRE1, ADGRA2, EXT1,
POT1, NPDC1, GATAD2A, ITGB1BP1, SEMA3G, AICDA, CROT, SLC4A1, ALAS2, CAV2, DSG2, ZNF185
